Cell-essential genes and growth restrictive genes in SU-DHL-4
Homo sapiens, BioGRID ORCS

The authors screened lymphoma cell lines and determined which genes are significantly enriched or depleted after 14 doublings.

Cells: SU-DHL-4 (Lymphoma or Leukaemia Cell Line)
Setup: Timecourse, 14 Doublings
Phenotype: cell proliferation
Library: GECKO v2 (CRISPRn, knockout, Cas9)
Format: Pool, positive and negative selection
Genes scored: 18862
Analysis: Mann-Whitney U test
Hit criterion: Score.2 (FDR) < 0.05
Study: Reddy A (2017), PMID 28985567

Hits (2740):
COQ2, PTPMT1, POLR2E, RPL21, TRMT112, RPS19, UBL5, CIAO2B, GOLGA6L4, NDUFAF8, SLTM, BRF1, MYC, RPS18, UBE2J1, ALDOA, GAPDH, LONP1, NDUFAF3, MTOR, CAPZB, FOXD4L1, ATP6AP1, HNRNPU, EIF3I,
KPNB1, SCD, RARS2, CRCP, NMNAT1, RPS15A, RAC2, DUT, HSPA5, IARS2, SF3B4, RABGGTB, HARS1, WDR74, H2AZ1, PUF60, COX17, SRM, EIF6, CTDP1, FLCN, SOD2, PGP, DTYMK, VPS25,
LINC03124, RPL13A, BCL2, RPL6, MRPL3, POLR2I, RPL3, WDR1, RPS27, PDCD2, GOLGA6L22, WASHC1, CCNT1, CDC45, ATP6V0C, TRIR, CNOT3, RBMX, NUP93, MRPS21, RPL12, PCNA, CHD7, NPM1, SDHD,
CLPB, MED19, PPP2CA, NDUFB8, NDUFB9, WDR59, HMGB1, COA5, PPP1CB, GMPPB, EXOSC2, POLR2J2, WDR33, PMPCA, CIAO1, RPLP0, SNRNP200, TONSL, NARS2, ROMO1, TIMM13, HINFP, MRPL4, CCT4, NDUFB10,
RRAGA, RPL24, SERF2, VPS28, ELP3, VDAC2, CD79B, TPI1, HSPA8, MED11, GINS1, RPL23A, SPDYE5, CMIP, RAD9A, ELP5, RBM22, HSPE1, ARF6, TXNL4A, MED30, SF3B1, TBP, MLST8, RSL24D1,
ATIC, MRPL27, HCFC1, CLP1, WDR43, TAF6L, HSPA14, PPCDC, CHEK1, CDC23, FKBPL, RPL18, ATP6V0D1, MRPL18, RPA3, RPL9, WDR83, DDX56, EIF3D, EIF4A3, RPS9, KAT7, NDUFB4, NIP7, POLE2,
RHOH, RPS28, NDUFA13, ANAPC5, HEATR1, PRELID1, CDK9, GFER, IMP4, RICTOR, RPS26, DHX35, TIMM23, NDUFAF5, RRP9, SART3, SRSF1, PRPF19, TRAPPC4, LARS2, YARS2, DHX9, RBM14, DUX4L8, BUD31,
AGAP4, SMU1, MED14, HSD17B10, MFN2, RBX1, TBCC, BARD1, ENO1, EEF2, METTL17, RFK, GTF3C4, RPL4, NOB1, CD19, NDUFC2-KCTD14, TUBG1, DCTN2, NELFCD, NELFB, ACTB, POLR3K, RPL18A, EIF3J,
GFM1, RPL36, RCC1, RPL8, RPL7, TRIAP1, SCAND1, TSEN54, VARS2, DDX3Y, RMP64, TUBB, IMPDH2, NAE1, HDAC3, WDR24, CLASRP, ARFRP1, SLC1A5, GPX4, RPS29, DNLZ, RPL37A, PLK1, NUS1,
RIOK1, ZPR1, DHX33, PGAM1, SRSF10, TCF3, POLR3B, EIF2S1, FDPS, GJB2, SLC7A1, MARS2, MBNL1, NDOR1, PAK2, MRPS25, MTO1, BCL6, EIF2B4, YBX1, MRPL53, RPL14, TMX2, CPOX, RPS11,
SNRPF, OSGEP, TAF11, SPDYE2, CDIPT, ISCA2, RPP21, PTMA, IPO13, DOT1L, EIF5AL1, MRPS34, METTL14, ST20, SS18L2, ABCB7, TAFAZZIN, RAD21, RPS5, RUVBL1, SYK, SFPQ, RBM39, RPL15, DDX41,
STARD7, SMARCB1, NAA10, UMPS, NOC4L, GLE1, SMC2, DNM2, PTPA, MDM2, NLE1, MAX, SEM1, EIF2B2, DHDDS, CPSF4, QARS1, RPS12, DGCR8, ECD, EIF2S3, CTU1, COX4I1, PSMB4, SSU72,
BRCA1, PRPF8, TSLIG1, CTU2, PTCD1, TAF1B, PELO, RPL23, SLC25A26, ACSL4, REXO1L1P, BOP1, NOP58, COX15, PPCS, DHODH, ZNHIT2, ZC3H3, AKT2, TRAIP, ATP2A2, POLR2L, PSMG4, MBTD1, PAX5,
GARS1, CHMP6, EMC6, HMBS, THAP11, TP53RK, SNRPA1, NAA25, PMM2, COQ7, CSTF3, PRC1, SNRPD3, COA7, COX7B, TUBA1B, ARL2, TOX, LSM2, CWC22, UBE2M, PRPF39, RPL32, FARSA, TOMM70,
CEP97, NDUFA3, MPC1, RPL28, EIF3L, FNTB, INCENP, VPS50, PHB1, GET3, RPL26, RPS8, SDAD1, RPS16, NUBPL, EED, POLR1E, PPP4C, ANAPC4, H2AC14, PET117, RFC5, SEC61A1, TICRR, CFL1,
FDXR, TOMM20, PKMYT1, TIMM17A, TRNAU1AP, ZP3, POLR2D, SON, DOLK, POU2AF1, HTRA2, NSMCE1, PRPF38B, SOD1, EXOSC4, TUFM, ASH2L, TEDC1, SLC38A1, THOC3, VPS51, NELFA, SUDS3, EXOSC5, KAT8,
NCAPG, MCM5, NHLRC2, RPS4X, ATP5MF, NDUFS2, PDCD11, DYRK1A, PSMC2, SETD2, DHX15, FPGS, SYNCRIP, GPKOW, GOLGA8O, DAP3, RPL17, TRAPPC8, CHMP2A, RPL10, PHB2, INTS15, CARS2, MRPL13, RBSN,
MAD2L1, DPH6, SF3B5, SF1, GNL3, MRPS2, PSMC1, GTF2E2, MAD2L2, SFSWAP, TTC27, PCBP2, RPF2, FH, PSMA5, CCNL1, FXN, RAB1B, TRAPPC1, RPL41, CD79A, HEMK2, PSMD7, MAP3K7CL, SRP9,
NOP16, PRELID3B, METTL1, CCNA2, MRPL33, GNG7, PDXK, POLR1F, MRPL36, RTRAF, SUZ12, GUK1, PSMB5, RPS7, HCCS, H2BC12, CDIN1, COX20, LETM1, PTPN23, EIF3A, GTF3C5, RACK1, RPL19, SEH1L,
BIRC5, MAPK14, SNRPD1, TRAPPC11, NPIPA5, GADD45B, ANAPC2, GINS3, SLC16A1, STT3B, CENPW, SARS2, SMS, UNC50, PET100, SARS1, SNRPA, PNKP, NFS1, SNRNP40, WARS2, PSMC4, PPAN, RNF121, NDUFA2,
UBE2N, NOPCHAP1, DCPS, RBFA, UFM1, HNRNPC, FOXD4L4, RPL11, PGRMC2, TOP2A, LAMTOR2, RPL5, VMA12, CDC16, AHNAK2, AK6, INO80C, PSMA6, RPLP2, SF3A2, COPB2, WEE1, CDCA8, HUS1, PSTK,
UTP14A, GTPBP4, RER1, TIMM22, YME1L1, POLR2C, EIF4G1, GNB1L, DENR, RPP38, YARS1, MEF2B, MED17, IMP3, PAK1IP1, NEDD8, COQ6, VOPP1, BCL2L2-PABPN1, GTF3C3, SLC7A6OS, HYOU1, PPIL1, RPL27A, ATP1B3,
ZMAT2, FARSB, LAS1L, GNAI2, RFX5, PGS1, REEP4, GOLGA6L1, MTX1, GTF3C1, SMG7, UBA52, MRPL44, RPL30, NMT1, PSMD12, ELOF1, PPP1R15B, THAP12, GABPA, AHCY, MRPL41, CCNC, PARS2, DHFR,
LENG8, SBNO1, GEMIN5, GAR1, UFD1, TUBE1, RAN, SRSF2, CMPK1, ELP6, EMG1, ELOB, INTS13, PDRG1, RRAGC, MCM3AP, MLLT1, SRP14, NDC1, NGDN, SINHCAF, ALG3, RSL1D1, UBE2I, LAMTOR3,
RNF113A, MED23, XPO1, PRPF38A, RNASEH2C, CDC7, COPE, NDUFB2, PRPF6, MRPS10, PSMB3, YWHAE, ATP6AP2, PSMA3, RPL38, SACM1L, TMED2, CDC5L, LAMTOR4, TAF8, U2AF2, DARS1, RPL7A, GTF2B, CHCHD2,
LIPT1, PES1, ZNF335, CS, DHX38, GADD45GIP1, SURF1, CHORDC1, HNRNPA1, TARS2, FAM157A, HSPA9, TARS1, ZNHIT1, NHP2, GPN3, EXOSC1, GLRX5, TAMM41, NCBP1, ELAVL1, HJURP, DPAGT1, ATP6V1B2, PSMD1,
CCT8, KANSL2, MRPL17, PRPF3, ARPC4, SUPT6H, RPL27, SRSF7, DRAP1, POLG, DLD, NPIPB5, POP5, MICOS13, PA2G4, POM121C, CDC20, AP2S1, NUP62, NDUFA1, ARCN1, VMP1, GET4, NPLOC4, CENATAC,
RMND1, ZNG1A, VMA22, COPS6, NANS, FEN1, NDUFAF7, UQCRQ, GDI2, RPL39, ARIH1, CTNNBL1, DDX28, DDX46, EIF2B5, RPS20, KDSR, CHKA, CLK3, HAUS1, LSM4, CTAGE15, SYVN1, HDDC2, PSMB7,
TMA7, PMVK, INTS6, TADA3, MRPL38, SMC3, SNU13, ORC6, RGP1, TAF13, ALAS1, RPTOR, WDR4, PCF11, MRPL39, SCAP, RPL36A, EIF3F, PPIE, GCLC, SCYL1, SNRNP25, ZNF592, TEDC2, CASTOR2,
TNPO3, XAB2, CDC37, GEMIN8, LSM11, MRPL21, DIMT1, NOMO1, NUP153, PSMB1, SIN3B, HSCB, UPF1, AIP, AHCTF1, ATP5PB, CDS2, YWHAG, CDK6, TOMM22, DDX20, RBM8A, COPA, KIF2A, DDX18,
GRPEL1, POLR1H, COG5, COQ4, INTS8, CPSF3, ST13, ELOC, CENPL, RPL36AL, SLC3A2, UBA1, RPLP1, RCC1L, MRPL54, ARMC7, NUTF2, UROD, AGPAT2, ARID4A, SCO2, OGA, PPP1R8, IARS1, POLG2,
TSR1, COQ5, TRAPPC10, GINS2, RBBP4, POLR3A, YY1, EIF1AX, MRPL49, KDM8, PWP2, ABT1, CCDC47, SF3B2, KCTD5, RPL37, VPS33A, CEBPZ, COX8A, POU2F2, SHQ1, YBEY, COPS4, DLL3, SDHAF2,
ZBTB17, MRPL47, DPH1, HAUS5, RPS15, MTERF4, TMA16, FBL, SP1, TMEM147, ZMIZ2, RPS24, NUMA1, KNL1, SRSF6, SUPT5H, DRG1, ZNF653, VPS54, VHL, SRGAP2B, CSNK2B, TFB2M, XRCC6, SNUPN,
WDR77, ALAD, AIRIM, CENPM, DROSHA, SMC6, PABPC1, DCTN5, THOC5, TUBGCP4, NOP56, KDM2A, SKA1, TIMMDC1, TSFM, ACO2, BMS1, DARS2, PHF8, YJU2B, PPIL2, NDUFV1, NSUN4, PDHA1, BRPF1,
SEPHS2, TBL3, DMAP1, EMC1, MED8, TTC7A, TIMM29, NRF1, SAP30BP, ACTR3, COX6C, RPL29, AURKA, HAUS3, SRSF3, UBE2D3, DHX36, NAA30, UTP4, EXOC8, SGMS1, SUMO2, ZBTB7A, EXOSC8, COQ3,
H2AC13, SDHB, ERCC2, VPS13D, CAB39, MCM7, PSMD4, UQCRC1, PDHB, VCY, SKIC2, ZNF598, PKM, HMGCS1, GSS, CFAP410, VDAC3, UQCRC2, MRPS30, CCT2, XPO5, CPSF2, NDUFS7, E4F1, LIN52,
OR4F16, RBBP6, SF3A1, AASDHPPT, RNPS1, ERAL1, NDUFB11, NEMF, UTP20, GCN1, MEF2C, TSNAXIP1, CTAGE4, KPNA6, CYC1, SASH3, SUCLG1, AAMP, USO1, CHERP, NDUFS5, AFG2A, HID1, SNRNP70, NCAPD3,
ELOA3BP, WDR18, NOL12, PCBP1, MYBL1, DDX42, EIF3H, PFDN6, COX14, MAT2A, STIP1, AUP1, COA3, NAA20, YPEL5, NBPF1, GGPS1, KMT2B, UTP3, FAU, WDR82, PCYT1A, ARMH3, CDK11B, RPA2,
WDR3, MRPL43, FOXO1, KANSL1, RNGTT, RPE, SYMPK, DNAJC24, GTPBP8, OR4F17, LPP, PRPF31, PPIAL4A, PRMT1, SYS1, MNT, DCAF7, MBD2, UXT, FANCE, DHX8, EEF1B2, COX5A, GPR107, HUWE1,
HMGA1, MRPL34, ACTR6, GTF2H2, SPC24, CHM, UBE2Q2P16, MED12, H2BC21, SDHC, ATP6V1A, DPM2, DCTN3, IPO7, MOCS3, EIF3K, RPUSD4, MED20, NAMPT, PITRM1, COX7C, KANSL3, MED21, MVK, SLC7A5,
TFDP1, CCAR2, UQCRFS1, SRSF11, SRPRA, MGAT2, PPP1R12A, ACTL6A, METTL2B, NOM1, RPRD1B, NSMCE3, UBE2G2, MTREX, DDX49, NUDT21, ATP6V1G1, PQBP1, ICMT, CDC123, RRP36, SEMA6B, F8A1, MTG1, LIPT2,
POLR2M, PTCD3, RPN2, PIK3C3, POGZ, MTX2, LSM7, CMTR1, BANF1, PHF23, ATAD1, PTTG1, TEN1, TPX2, H3-3A, TOMM7, UBTF, TIMCC, KAT6A, BCAS2, XRN2, UBE2L3, DDX24, ARID1A, SRRD,
GRSF1, BRIX1, PSMD8, MTHFD1, PSMC3, NSMCE2, FDX2, NOL6, AGPAT1, KTI12, MAPKAP1, PGGT1B, ATP2B1, VPS72, EHMT1, HNRNPK, RPIA, GEMIN2, DYNC1H1, LRR1, NPC1, TEFM, RCE1, ISYNA1, NAA38,
PABIR1, MRPS18A, POLD2, NPAT, POP4, PAF1, GOLGA6L10, VPS18, RTCB, RFC4, BLOC1S2, TBC1D20, TRIM28, EXOC7, MATR3, PGM3, RSRC2, RNASEH2B, ATAD3A, TRUB2, CRNKL1, KIF23, TOP1MT, TAF5L, ICE1,
TRMT6, TAF10, NOP14, GTF2H3, PKNOX1, GNL3L, SF3B3, DDX59, AFG2B, BOLA3, MDN1, RANGAP1, BDP1, HIGD2A, NCBP2, SEC61B, CHMP4B, FDX1, COPS2, NCAPG2, ELP2, ZMAT5, POM121, HDAC1, EMC4,
MIS12, MRM2, DDX52, EP300, LENG1, RPS21, RTTN, ZMYND15, MTCH2, SNAPIN, SEC13, UQCR10, HAT1, VPS45, DDX5, MTHFD2, TTF1, NCSTN, PI4KB, TKT, FAM174C, CDAN1, SCGB1C1, TMEM230, MANF,
MED7, SKIC3, POLR2H, VEZT, PCGF3, SMC4, NUTM2A, PHIP, ELP1, PDAP1, RPL34, ATP5PO, CSTB, OS9, FAM43A, VARS1, NOP2, TCP10L3, LTV1, SNAPC2, NOTCH2NLA, PDE4DIP, NDUFC1, ZC3HC1, ANAPC10,
ERF, NDUFAF1, GABPB1, SLC25A19, TP53TG3, UBE3C, MRPL23, PFDN5, MED6, FABP5, ZSWIM8, UBA3, TUBGCP3, ESS2, TRIM73, ZNG1C, NKAP, TUBGCP5, AIFM1, CDK1, KIF4A, USP17L11, EBNA1BP2, H1-5, MRPL51,
TMEM11, EIF1, PCP2, RAB5IF, PCGF1, RAC1, RNF4, FANCD2, MRPS11, TRA2B, SFXN1, PNO1, SEL1L, NDUFA11, NGRN, HTATSF1, KRTAP9-2, SREK1, GPI, MCAM, TAF1A, EIF3B, RGL3, CAD, EXOC3,
FBXO22, LRRC37A, RMP24, MTG2, ZNF644, MRPL16, SLC25A1, AKT1, GTPBP3, MED1, STX5, FANCG, LOC7795, USP22, CCDC74A, CGB3, WDR25, MAPRE1, CMTR2, LDLRAP1, MRPL9, NIPBL, NME1-NME2, NUP85, PSME3,
INTS2, PSENEN, G6PD, HAUS8, TASOR2, TRNT1, ABHD11, MRPL22, BAP1, S100PBP, ATP6V1H, MRPS23, PPM1J, SMG9, COL9A3, IP6K2, FANCA, CUX1, GPAT4, PCYT2, SPDYE1, CEP120, UTP18, L2HGDH, DUS3L,
TMEM130, UFSP2, TMEM258, MED4, SULT1A4, SLC4A7, MUS81, NBAS, MSTO1, UBE2E1, USP10, DDX17, B3GNT2, RASA4, PACS2, TRIM4, PPIH, LRRC57, SNRPD2, ZNF207, MBD6, TMEM201, VKORC1L1, PCM1, SIRT6,
TMEM265, CELA1, GPT2, STOML2, FANCL, ATPAF2, H2BC7, MTA1, SLC20A1, SPACA3, PFN1, SORL1, NUP98, EWSR1, HOXA11, IZUMO4, PRR20A, SLC52A2, NDUFB5, BAZ2A, CCDC12, CUL1, RRS1, XXYLT1, NUP88,
BRI3, CEP85, DHX30, TLCD1, IREB2, EIF4ENIF1, EVPL, SAFB, IFI30, POLD1, AQP2, WNT1, KMT5B, EPOR, TMEM106A, STUB1, MTCL2, SPINT1, ILDR1, H2BC8, PRICKLE1, MAP2K3, ABCD4, MMD, WDR76,
GPHRA, PPM1D, HNRNPF, COPB1, SNX27, MFN1, FBXL14, POC1B, YTHDF2, NCBP3, MINDY1, PRDM15, PDLIM7, HNRNPA2B1, NCOR2, RUVBL2, DPT, AOC2, NBR1, C14orf119, PLEKHJ1, ST6GALNAC1, ABTB1, PGA3, IGFL2,
ELAVL4, C2orf72, AIF1L, PRPH, SYDE1, ZNF735, HOXA7, S100A9, COL22A1, ATP6V0D2, ZNF106, PCOLCE2, ZNF568, INPP5J, KCND1, SLC16A10, SPESP1, NCOA2, DGKK, FAM219A, SGK2, CYP2R1, SAA2, SLC40A1, SLC16A4,
RFX8, CD99, KLKB1, WIF1, HBA1, AZI2, DIXDC1, DNAH14, BMAL1, STOX1, MUC4, NOTCH1, TANK, UGT3A1, MYO1B, DMBT1, PRDM14, KDM4E, OR4A15, MAT2B, TLX3, ZBED1, FAM151A, PRKG2, KLRC4,
GK5, KRTAP10-2, NIPAL2, OSBP2, PAFAH2, CT47A1, CXorf51A, ANP32D, PGM2L1, CALML6, OR52E6, IL3RA, TRIM29, C1QTNF12, FAM221B, EIF1AY, MS4A4A, COPS9, MYRF, ATRN, DEFB126, PHLPP2, EGFL6, ASMT, NDN,
SSTR5, ZFHX4, MYO1H, OR2L8, PROM1, AZGP1, MKRN2, DST, SCX, OR51T1, SERGEF, GSN, CLDN7, EDIL3, GPA33, SLC6A15, CLEC12B, TAS2R46, TLR6, MACIR, CA5B, MAPRE2, TMEM256, FKTN, LRRC8B,
SMIM21, SPIN3, AP3S2, FTSJ1, ITGB4, ALPK3, TOGARAM2, MAP2K5, PSG2, UBL3, DRD1, FUT2, HINT3, ATG2B, DEFB104A, PDE6B, CEP162, ZNF662, CLIC4, OR8B12, CDYL2, GSTO1, GAGE10, MAN2A2, NYNRIN,
LYRM2, AP3S1, ERC2, SCGB1D2, GLUD2, LY96, MAOB, MRGPRF, PCTP, TAS2R8, ZNF687, GBP3, LONRF1, PCED1A, SNX20, LALBA, TSPYL5, TCEAL9, DHFR2, NPY5R, WDR89, CCDC169-SOHLH2, SLC37A2, TRPC7, ARPC5,
GDI1, USF3, TMEM135, APOBEC3C, GAS2L3, RNF182, COL8A1, GLB1L3, THRB, UNC13C, PLXNA3, FRAS1, MOB1B, RNF148, SLC35A5, BSPRY, L3MBTL3, PLCXD1, SPA17, STAU2, ZNF562, BTG4, HTR1E, IL2RG, CHEK2,
SLC16A8, USP17L7, ASB1, DPPA4, PRKCI, TBC1D4, TRAK1, XKRY, CADM2, GALK2, LIMD1, NECTIN3, RSBN1L, ZSCAN22, MSS51, RNASE3, SLIT1, TAAR5, GLA, NLRP10, PCNP, SNTN, TNFRSF9, OR2M7, PRSS35,
INSL5, FOLH1, CDK17, MAP2K4, PRRG3, SLC25A21, VSTM5, DHTKD1, PCDHGA1, RCOR3, KNSTRN, SCN2A, ARHGEF9, DNAAF4, KIAA0825, SLC9A2, NBN, PATE3, GLTP, WIPI1, ZBTB41, C3orf52, PPP2R1B, C8orf48, MAGEB3,
ZNF865, RIBC1, RNF223, CHD5, GPR83, MNDA, SUMF1, C15orf32, CELA3A, EML1, PTCHD3, RET, BBS4, C10orf90, PRH1, TPD52L3, NF1, RPS6KA6, SLC2A9, MPEG1, RAB5A, CREB3, MORN3, OR7A5, PPARGC1A,
TXNRD3, PKIB, RIMS4, TBPL1, TBC1D22A, CRB1, PLB1, AKAP8L, FAM219B, PGM1, BAZ1B, C2CD4A, CAMK2D, PTCH2, UGT2A1, MAP1B, PRKAR2A, PEBP1, SLC7A2, MOSMO, ASPA, METTL6, QPCT, QSER1, VSIG2,
CARD17P, CD93, DCAF8L2, IFT25, OR6C70, SH3D19, SLC22A10, CCL20, HMOX2, ZNF397, CHRM3, GLB1L, ZNF26, CYP46A1, GPR62, LYG1, SYP, CREB3L2-AS1, TEX11, TFE3, ZNF501, ADCK2, DEFB128, FAM177A1, KDM5B,
OR5H15, ST18, ZNF630, GABRR1, KCNE2, BCL2L15, TMEM132E-DT, FAM199X, IYD, ZNF566, CXCL3, IQCF3, PNPLA4, DDHD1, NEDD9, ZNF362, MIRLET7F1, NEK7, RAI14, SLCO1C1, TMEM45B, CD101, FAM47E, EIF2AK3, OPRM1,
STON1, ITSN1, OR7E85BP, ZNF503, DAPL1, FLII, LGALS3, LINC03043, ADORA2A, CPQ, LMO7, ZDHHC9, OR8U3, RGN, CBR1, ZNF239, CRYZ, BPY2, MAIP1, CRISPLD2, FAM229B, GIMAP4, GSKIP, LRRFIP1, OR1N2,
SFRP2, SPINK9, WDR5B, DNALI1, FGD1, OR51M1, ANKK1, TREM1, USP43, ZC3H12A, ZNF432, AP1S3, TASL, RHPN2, ITIH2, NOL3, TLCD4, CLDN9, GABRG3, IGFBP3, STK26, OR4X1, KLHL38, PTS, TENM1,
KCNJ13, VAV2, MAGEB6, SEMG2, CADPS2, FHL1, MBNL3, OR2S2, OR51A2, RPGR, CPO, BLCAP, IFNG, DUSP7, ITGAV, ZNF608, ATL3, EZH1, FLRT3, GZF1, IFNA2, SEMA5A, ZSCAN4, ARHGEF6, COL11A2,
PICALM, THSD7B, BTBD9, FRRS1, TSNAX, ATP5MC1, CLEC4F, SH3BGRL, VWA5A, PRELP, CD274, CLGN, FERMT1, HARBI1, PRKRA, AKR1D1, C17orf78, DEFB116, TMEM65, CERS6, COMMD8, TMEM63A, FOXN2, HSPA6, PIGA,
SPINT4, TNKS, CDKL5, CSGALNACT1, UPK2, ACTN2, DEUP1, D2HGDH, OR5AS1, SIGLEC14, TRIQK, MSTN, OR10G4, ANXA10, FBXO38, ADGRF4, SPTAN1, VGLL1, ZNF133, FLRT1, SAGE1, SLC10A4, TMSB15A, UIMC1, ABCA6,
NFKBIB, OR5F1, STEAP1, RTL4, ADAMTS12, ODR4, CCDC91, COL27A1, HNRNPH2, MKKS, CPAMD8, DSC3, FN3K, HEXB, UBQLN2, ZNF837, ANKRD53, CAMK1G, CCDC81, MID1, RABL3, RPTN, ZNF169, ARMC9, GFY,
RIPPLY1, SH3TC2, CCDC88A, HNRNPCL1, ZNF587, ATP13A4, TAFA1, LINC02910, DGKD, HMX2, PGM5, OR8B2, RUFY2, SEC14L6, ASIC5, BHMT, LRRC40, CDKN2A, ARSB, CLIP4, GM2A, GPR65, MKX, PRKD1, TMEM140,
CABS1, LIPJ, TBC1D7, BMPR1A, CYP11B1, CXCL8, OR10C1, SFRP5, UNC5C, ANKRD66, PECR, CHID1, DSC2, NDP, OR13C5, OR51E2, SPATS2L, VSTM4, ZNF610, ANGPTL5, CMYA5, DEFB121, OR13C8, S100A7A, TEX36,
ABRAXAS2, GRB14, TTC12, ARMCX5-GPRASP2, BFAR, OR13C2, SLC5A5, ZNF451, ADRB1, CTSL, CTNNA1, CYYR1, OSMR, PLD5, SEC23A, ZNF44, SAMTOR, LAMA2, RUNX1T1, UGT2B17, ZNF841, PBLD, RAB4A, SGPL1, SLC12A6,
SOS2, SPAG9, MBOAT2, TAS2R1, ACE2, CLEC5A, HDX, KIF2B, OR2L3, PCSK1, PGR, SHISA2, DZIP3, HOOK1, KCNJ15, KIF13A, NKX3-2, RSAD2, SMIM9, SMPDL3A, CCL23, OR52N5, BNIP3, GRM4, SDK1,
ANKRD13C, INTS6L, CCDC152, DCBLD2, FASTKD1, MICB, TNNT1, SNORC, CHI3L1, CNTN3, ZFP62, ZNF214, CAPN10, CERK, ERGIC1, ZC2HC1A, CCK, HEY2, KRTAP19-3, NUP62CL, OR6V1, APOBEC2, CASK, EPB41L5, EYS,
GRHL1, TAF1L, RIPOR3, KCNG2, LIPN, PIK3C2G, TBATA, CALR3, CT55, ERG, FCRLA, NECAP1, PEMT, RAB11FIP2, SLC38A4, ZNF80, FASTKD3, PRPSAP2, KRTAP22-2, ODF2L, TMEM168, INPP5D, TMPRSS11F, GRID1, OR5B2,
SPIN4, BRINP1, GPRIN3, RCAN2, SP8, STRIP2, BARX2, BEX2, FGG, SEMA3C, SPANXN5, AGTPBP1, BSCL2, CRYBB2, KALRN, LGALS9C, PCK2, DMAC2L, C5orf46, CCDC15, CDK8, CNOT6, LAMP5, RNF214, ZNF565,
ZNF875, C14orf39, TCF20, SLC27A4, DAOA, MYH15, NSDHL, ZSCAN31, APOBEC4, SNRPB2, TRIM11, ZNF81, CST3, INSYN2A, KIR3DL3, SLC27A6, LONP2, OR5T1, SNTG2, ZNF727, HTR3B, CFAP44, OR8D1, FBXL4, IRF1,
KCNIP4, ACP6, APOE, DUXA, IFITM1, IL31RA, SMAD5, TMEM236, UPRT, ZSCAN29, ABCA10, FAM53B, VNN2, DHRS4L1, FLRT2, ICAM2, TRIM22, ZNF571, CORT, IGSF11, SPATA31D1, DAO, DCTD, PUDP, PAK3,
PPM1F, PRKCB, YAP1, ATF7IP2, C8orf74, ADA2, CLIC2, UGT1A1, UGT8, AKR1C3, APOA2, DMXL2, KCNJ2, PDE6A, RAB33A, CACNA1F, DOCK3, TRMT2B, ABCA5, SAMD4A, ARL13A, E2F8, KRTAP6-2, MMP2, PLCD4,
RYR2, THYN1, PDE4B, SSTR1, ZSCAN32, BPIFC, OR4P4, PCDHB12, SOX6, ZNF524, CFTR, EMP2, GNAT3, AIF1, ZNF345, ADAMTSL1, GPR20, PJA2, ZMYM1, ZNF823, GPIHBP1, NXF3, ARFGAP3, PHYHIPL, SCRN3,
TCTN3, ARHGAP31, BNC1, COX7A2L, C11orf97, RAB9A, ZNF423, OTOP3, ZNF354C, DEFB119, NRG3, PCDHB13, POU1F1, SAP30L, UBE2B, ODAPH, CREBL2, FAM111A, FMR1NB, OR2M4, LINC02903, CUL4B, GNAT2, OR2M5, SECISBP2L,
SLC25A53, USP9Y, MAP3K20, CYP26B1, GFRAL, TBC1D9, CD200R1, C8orf88, STEAP3, CNTN4, FGF20, OPN1MW, OR1L4, PDE6H, TRPV2, ANKRD50, CCDC190, GAS2, NOVA1, OR6F1, SLK, WFIKKN1, ZNF878, CORO2B, PPME1,
SLC10A6, VAMP3, ZNF383, AGAP11, ARIH2, IL17F, CEP41, SNX31, WWC2, ZAR1, DCDC2, OR52D1, CFAP47, TMX3, ZNF343, ZNF518B, CLCN5, MPPED1, ARL14EPL, MINPP1, RNF217, TMEM232, CPEB2, KCNQ5, ARMCX1,
FEZ1, MINAR1, KRTAP10-8, CASD1, CRIM1, OR8H2, PIK3AP1, RBM12B, GABRB1, NUCB2, FKBP15, KDM5D, NLRP3, OR13C3, RBM38, ZNF30, GALM, USP26, PROSER2, REEP1, SHROOM2, CD1D, LGALS16, BABAM2, CYRIA,
FBXO21, GRIK2, MOSPD1, PTPN7, ULBP3, CLEC14A, RGS7BP, TRAM1, WDR41, ZNF41, CCDC160, BICRAL, OR10J5, PHOSPHO1, USP24, USP42, FREM1, PEAK1, RND3, P2RX4, TRDN, COPG2, SPRR4, PAK6-AS1, C9orf163,
NFATC3, AKR1C4, OR2T12, TCEAL4, TSPAN12, ACTL7B, ARHGAP30, DYNLT3, NCAM2, OR5H2, PYGO1, STAP1, CLASP2, KMO, WWC1, FBXL7, GAB2, CTSH, INO80E, MMP13, PABPC5, SMR3A, TLE4, ZNF681, EBP,
INPP4A, ZNF669, OR8J3, TBC1D24, SERPINB12, SPIB, ZC3H6, DUSP19, MS4A14, 285464, FMO3, TMEM31, MIXL1, ISOC1, TRIB1, GSPT2, LDOC1, CYB5R2, ZFTRAF1, ZNF475, MMP3, MSN, SERPINB3, TRPM8, ACOT1,
MANEA, ZNF304, HBZ, TAB2, BCL11B, FCN2, P2RX6, NMU, PPP2R5C, STAG2, CXCR3, MIER3, OR4N2, TDRD7, ZNF287, ASAP1, GABRG1, GRIN2A, CDC37L1, KISS1, MORN2, RHOBTB1, ZNF692, PABIR2, SPATA18,
BRCC3, C11orf42, CD28, CELA2B, KANK1, PPP2R5A, CACNA1G, ORMDL1, FOXM1, PRKACB, VSIG1, EPHX3, FXYD5, POC5, ATP6V1B1, FABP2, PRRC2A, RCVRN, CCDC172, DDX50, FAAH2, PLAAT2, RAB23, CYB5R4, DYNC2H1,
FBXO30, LINGO2, PHEX, WNT2, ADORA2B, CDC25C, HMBOX1, YIPF6, NCALD, TAF9, ANKRD12, C20orf96, CLDN24, TRAT1, CEMIP2, DIAPH1, FREM3, PKD2L2, ZNF711, CHMP2B, ZNF449, CXCL11, PCBP3, RUNDC3B, ACO1,
BHLHE40, ZGRF1, EDC4, BAMBI, FGA, GBE1, HERC1, KLHL23, INSIG2, LAMP2, OOEP, RBBP7, UGT2B7, C1QTNF9B, DGAT2L6, EFNB1, MAFG, SEC14L1, THAP4, ANKH, CDR1, DCP2, MAGEB16, UBQLN1, ARC,
CYP2D6, ISLR2, NOD2, STOX2, AFDN, MORN1, PCDH12, CALHM4, LIPF, RHOB, SNX19, CAPS2, HLA-V, ABTB2, EAF1, OR2T4, SETX, ZNF528, DPP9, LNPEP, SMCO4, FEZF2, KRTAP20-1, COL4A6, DIPK2B,
INPP5A, OR6K2, ADCY10, MAPK9, MMP11, UNC119B, BCLAF3, OR13G1, TIGIT, ADGRD1, OR52A5, RGS16, AGA, ATP11C, TEKT3, MGP, CALCRL, TAGAP, ZNF597, ADAM2, GPR34, GRM7, KRTAP19-2, OR2J3, RFPL3,
H4C2, ONECUT2, PM20D2, BRDT, SEMA6D, KCNK2, MBL2, GAPT, SOX5, TEX13B, CAMSAP1, PACSIN2, UBLCP1, KCNS3, ADCY7, HPGDS, MS4A2, ENTREP2, CCNG2, JAZF1, RLF, SIAH1, USP17L10, CACNB4, FSIP2,
C12orf42, FAM185A, PCDHB10, CLEC9A, LEPROT, AXIN2, MGST3, FBXO3, GUCY2F, OR2G3, CHRDL1, GPM6A, IL13RA2, RNF208, ZMYM2, PRDM13, PRICKLE3, LDAF1, VN1R5, ARL6, SLC17A3, MARK4, CXorf65, GLOD4, MYOT,
PAQR8, PLCXD2, LYZ, NXF5, DNAI1, VEGFD, CLCN7, MMP12, RADX, CXCL9, SHTN1, OR51G1, SPEF2, LRRN1, SORD, TMEM45A, UBE2U, CAGE1, CTNNB1, SERPINA7, SKIL, SPINK6, BIRC6, SEMA7A, SIRT5,
SYCP2L, OPN3, PP2D1, NEURL1B, TJP2, LRRK1, OPN1LW, RASGEF1B, PLA2G7, LRRC8D, LINC02872, CLK1, SNAP25, UNKL, ZSCAN5A, CAV3, SYCP1, CYP39A1, SIX6, PTBP3, TXLNG, ZNF559-ZNF177, ERO1B, SEC23B, EPHA6,
CD2, BCAS4, MAGEC1, OR8B4, IHO1, PPP3R1, ZSCAN10, ANXA1, HDAC4, LEMD2, SSX3, SMIM15, ID3, PDE8B, BMPR2, G2E3, PPP6R3, NYX, RAI2, CNOT9, SLC39A8, SRSF5, MARK3, SRA1, NIPA2,
LAPTM4B, ZNF625, MOCS1, PRB3, SPZ1, ZNF879, PER3, H2BC1, BSPH1, GPR27, PAPPA, SLC9C1, CNOT6L, PMS1, ANKRD54, ZIC3, ITGA1, XPNPEP1, BTC, GLCCI1, SNX16, NSD1, LMX1A, PPP4R3B, CXorf38,
REST, NBL1, BAZ1A, OR2G2, PHLDB2, LZTR1, SLC7A3, PTPN3, SPINK7, ARHGDIA, ANKRD46, UBXN4, PATJ, GUF1, TYMS, ROBO1, DEPDC5, PTPN22, MAK, OGFOD1, PHF14, C1GALT1C1, ODAM, PHF20L1, REG1B,
SPOP, ZNF638, ASB12, LCMT1, OR4K15, SAR1A, SIPA1L2, COL6A6, MTRNR2L4, TMEM156, ZDHHC13, ANXA5, LRRC47, PTCHD1, NID1, AJAP1, EOLA2, PTGES3, TUT7, LIN9, SEC31B, PRKCQ, GABRG2, GKN1, EFEMP1,
KIF21B, IKZF3, DCAF15, FLYWCH2, FIBP, NCOR1, CNIH1, FUBP1, FBXW10, CITED1, BRWD1, RTN4R, BACH2, SCML1, PAIP2, ZFP37, IFT54, TRIM9, OR4C11, INO80D, PRR15L, PRR32, ARL6IP5, CYP7B1, ZNF75D,
KDM6A, OR9A4, MAFK, SUPT3H, ANAPC16, GRB2, LRCH2, ZNF318, SLC30A1, PIK3C2A, PTPRJ, CAMKMT, ZFP30, L3MBTL2, GNAS, ENTPD4, NPY1R, PTEN, ZNF883, CGGBP1, ICOS, TMEM163, TIPRL, MARK2, CCDC54,
ATXN1L, TFAP4, EPC1, TASOR, UBE2F, ZFP36L1, PAN2, SSR1, SEC24B, AMBRA1, PPP6R1, PSME4, SPIRE1, TFPI2, TP53, ZBTB40, KLF16, SSR4, CUL5, CDKN2C, CIC, ELF4, ARHGDIB, SSR3, MORC2,
ZBTB14, CYRIB, OR2AK2, PPM1A, PAG1, CSK, PAN3, UTY, SSR2, PPP4R3A, MGA, RMDN2, RFXAP, RFX7, CREBBP
